Organism: Mus musculus
Source: Enrichr library RummaGEO DrugPerturbations 2025
Set type: genes differentially expressed after treatment with a drug or compound
Resource: https://rummageo.com/

Up-regulated or higher (571):
Arhgap29, Tmem176b, Ptprk, Pdgfb, Cd109, Gnai2, Mip, Snx12, Spta1, Map3k20, Nfkb1, Cyp1b1, Kcnk1, Ankrd13a, Jun, Tbcd, Atosb, Hmox1, Bcar1, Wnt7b, Wdr1, Plk2, Ccdc112, Fam50a, Phldb3,
Zyx, Thap12, Acta2, Vps4a, Atp9a, Gpc4, Htra1, Dph2, Nhlrc3, Atoh8, Csf1, Rangap1, Ajuba, Rad51, Cnn2, Pdlim7, Gprc5c, Nat8l, Kcmf1, Akap12, Nrep, Slc25a25, Ttll1, Vcam1, Slc16a2,
Meis1, Tent5b, Slc39a4, Cyld, Scn4b, ZNF282, Cnn1, Epn3, Myl7, Pkhd1, Tmem120b, Chchd10, Adcy1, Mfsd6, Dgkk, Diaph3, Fgfr2, Sema4f, Smpdl3b, Ptk2b, Zhx1, Atp6v0d1, Il6st, Sorbs2, Srf,
Cldn7, Prc1, Tagln2, Hexa, Naaa, Ccn2, Alas1, Nudcd3, Rhou, Reep5, Pcdh19, Blnk, Arhgef28, Rnh1, Arhgef16, Ngf, Slc35f2, Atp1b1, Sh3bp4, Enah, Cdh3, Def8, Magi3, Ric8a, P3h2,
Hspb1, Nuak1, Cndp2, Tmem184a, Col12a1, Myo1c, Rubcn, Esrp1, Nts, Dnajb2, Ovol1, Capzb, Sbsn, Tnip1, Actg1, Tmed9, Slc11a2, Slc48a1, Gsn, Fgf13, Sh3bp5l, Klrg2, Tmem45b, Chmp4c, Epha1,
Llgl2, Bex3, Ehd1, Igfbp7, Tnfrsf9, Trim47, Spry1, Sirt2, Dusp10, Traf4, Adra1b, Zbtb7c, Ell2, Mycl, Stx6, Nsdhl, Kdf1, Stt3a, Wdr83os, Stmn2, Glis3, Klf6, Chst15, Ctsd, Slc52a3,
Timp1, Cgn, Lrpap1, Fam149a, Pdlim5, Pfkfb2, Usp25, Zmpste24, Aldh3a1, Sertad4, Serpine1, Ntn1, Vps53, Epb41l4a, Clspn, Tmc3, Jup, Bicd2, Degs1, KIF4A, Ephx1, Spint1, Ret, Mcam, Cys1,
Prnp, Ldb3, Gadd45b, Plcxd2, Irf6, Ltbp3, Pnpla7, Cd63, Pdgfc, Nes, Fech, Tnfaip3, FTL, Pfkfb3, Abtb2, Ccl2, Ehf, Arl8b, Eya4, Agpat3, Filip1l, Rps19bp1, Tmem62, Csnk2b, Dusp3,
Gle1, Ddah1, H1f2, Tnfaip1, Csrp1, Ccdc92, Thbs1, Ebp, Foxq1, Herc3, Slc30a1, Cdc42se1, Eif4g2, Atp6v0c, Efemp1, Fst, Ifit2, Traf6, Parp12, Pgd, Samd9l, Adamts16, Mrtfa, Slc18a1, Srm,
Utp4, Vgll3, Col4a2, Parp14, Ubap1, Elovl1, Wdr47, Pmaip1, Atxn7l3b, Edn1, Cdc42ep3, Tgm2, Orm1, Stard13, Arhgef10, Aunip, Pmp22, Fermt2, Ric1, Sun2, Pwp2, Togaram1, Stat1, Hs6st2, Pgrmc1,
Tnk1, Synrg, Slc3a2, Prepl, Tmem176a, Rgs10, Tpm1, Anxa5, Tlr3, Cald1, Slc25a10, Dsc2, Riok3, Tcaf2, Zbtb8a, Tcp11l1, Tafa5, Klhl18, Rela, Rtn3, Sqstm1, Nrp1, Acot7, Wnt7a, Krt14,
Lamp1, Lypd6b, Amotl2, Cd248, Nrg1, Cltb, Npr3, Rasef, Arhgap10, Jak1, Arhgap42, Actr1a, KIAA0040, Kitl, Chrm3, Acadl, Tmem41a, Nectin4, Anxa6, Fas, Ccndbp1, Me3, Capn2, Ubtf, Prkci,
Elovl4, Mapkapk3, Cpox, Snx18, Tuft1, Hspb6, Cdc20, Nfil3, Chsy3, Aplp2, Cxcl12, Smad9, Inhba, Foxj1, Polq, Ppp1r2, Ctps1, Bcam, Cldn4, Rhoq, Dsg2, Tg, Cacul1, Them6, Prss23,
Rasl12, Mvp, Pik3r6, St14, Dennd2b, Nedd9, Shtn1, Txnl4a, Nfkbie, Paqr7, Ets2, Miga2, Bhlhe40, Tubb3, Cstf2t, Tgfbi, Rnd1, Shroom3, Mid2, Coro1c, Glipr2, Slc25a43, L1cam, Klhl20, Ccdc80,
Krt16, Il18r1, Fhod3, Nipal2, Sorcs2, Fads3, Ppip5k1, Neurl1a, Hars1, Aco1, Tmx2, Tcaf1, Itgb6, Ablim1, Tacstd2, Lgals9, Cryab, Adamts1, Adamts5, Rassf2, Rnf41, Elfn1, Tesk1, Cds1, Elovl7, Mme,
Chmp2b, Rexo2, Ssbp2, Cxcl16, Tmem115, Adh7, Atp6ap1, Wls, Ndufv1, Fgd3, Ccn1, Pcdh15, Tfcp2l1, Ust, Dlc1, Gpr61, Eps8l2, Ilk, Tgm1, Sh3rf2, G3bp1, Xirp2, Slc34a2, Sema3d, Bdkrb2,
Gramd2a, Mlst8, Dusp8, Nub1, Brd2, Amot, Epb41l4b, Ndufa10, Ampd3, Alox12b, Cav1, Zfp46, Iffo2, Cstpp1, Creb3, Angptl4, Rigi, Ckb, Nhsl2, Tmem109, Pdzk1ip1, Endod1, App, Arl6ip5, Lhfpl1,
Mfge8, Ociad1, Kpna6, Tmem50b, Abcg2, Letm1, Mafk, Radil, Plekhh1, Zfp622, Nfkb2, Map7d1, Osmr, Atp6v1b2, Pip5k1a, Anapc5, Optn, Sptan1, Snx8, Nsun4, Krt80, Osbpl8, Emc3, Nudt18, Ccdc134,
Sec62, Rpa1, Mras, Zkscan5, Relb, Mab21l4, Dusp1, Mrps7, Cdc42ep2, Esrrb, Dpf2, Timp3, Tfec, Bak1, Lrrc59, Pcyt1a, Lhfpl2, Map6, S100a11, Hspb8, Plau, Mrpl28, Rtn4rl1, Prrg4, Adap1,
CYP4F22, Clic4, Gadd45g, Mettl1, Fzr1, Mrpl16, Bahd1, Tmem79, Rnf180, Ext2, Snx17, Afap1l2, Palld, Hnf1b, Pigq, Acox1, Map2k2, Ptpn11, Tmem43, Ppp1r12b, Nr3c1, Vps25, Ryk, Tapbp, Sox11,
Cited2, Fbln5, Ptger4, Itsn2, Dennd2a, Igsf11, Cldn3, Tagln, Tpm2, Dipk2a, Icam1, Wdfy1, Lgmn, Pcdh18, Pik3r1, Arhgap40, Plpp1, Osbpl3, Atl3, Rbm42, Ap2m1, Me1, Epdr1, Btg2, Unc13d,
Cdc42bpg, Bcan, Hr, Syngr2, Virma, Ext1, Niban1, Tlr2, Pglyrp2, Uchl1, Synm, Tmem229b, Exoc4, Pon2, Ccnd3, Bag2, Slco3a1, Idh3a, Palm3, Fstl1, Smpd1, Hectd3, Rnd3, Ttyh2, Ankrd40,
Ly6g6c, Wnt10a, Cers5, Pld3, Col4a3, Vgll1, Sgms1, Parl, Rnf19b, Ass1, Nvl, Nfkbia, Selenow, Slc44a3, Cdipt, Gab1, Tor3a, Dusp14, Myh7b, Stbd1

Down-regulated or lower (1489):
Klk12, Kctd4, Dusp11, Arhgef25, Nrip1, Mettl27, C1qtnf6, Trpm7, Lgr6, Myh7b, Steap2, Atg9b, Zdhhc13, Ap4m1, Dgcr8, ZNF446, Abcb1b, Foxa1, Abhd14a, Egln3, Npepl1, Pold3, Ugdh, Anxa10, Eps8,
Gpm6b, Alg11, Lrrc58, Rcbtb1, Cadm1, Agpat5, Zmym2, Ntaq1, Rps6ka2, Tcf3, Slc7a8, Lat2, Rasa4, Slc26a11, Mpnd, Dap, Guf1, Smim33, S100a4, Nr3c2, Dusp6, Tgif1, Slc19a2, Il17rd, Nabp1, Ipo7,
Rnf157, Cntrob, Pcyt2, Tle6, Map2k1, Tpst1, Gale, Fbxl12, Enpp1, Exosc5, Tmem252, Cenpc1, Pacrg, Crocc, Gucd1, Dera, Tcf7l2, Tbc1d10c, Cbx5, Lif, Lmntd2, Tmem132c, Idh1, Tmem47, Oaf,
Sigirr, Pcdh9, Mcrip1, Pabpn1, Arl5b, Spcs1, Adgre5, Mettl8, Ldb1, Rgs14, Smim31, Mbd4, Adcy7, Spred1, Chka, Itgb7, Uxs1, Mtx3, Gpc2, Rph3a, Rapgef3, Alpk2, Castor1, Klf12, Xkr5,
Plce1, Ackr3, Dcaf17, Nlrp3, Adipor2, Rgs16, Tceanc, Hnrnpdl, Unc13c, Rgs2, Golm1, Uri1, Acp5, Kcnab3, Btbd2, Fmnl1, Echdc2, Ank, Oga, Rtn2, Itgb1bp2, Cerkl, Kcnk2, Fbxl14, Esyt2,
Plcd3, Gcnt2, Gmnn, Lratd1, Apobec1, S1pr1, Tcim, Cdkn2b, Mical1, Slmap, Trim27, Nptx1, Phf14, Cpm, Nyap1, Esam, Egr1, Ngly1, Pde9a, Ltbp3, Aqp8, Scara3, Gnpnat1, Ccp110, Niban3,
Cyrib, Iars2, St6galnac4, Ap1s2, Pcsk6, Coasy, Ppcdc, Rgs17, Adss2, Cflar, Lmbr1l, St6galnac6, Pcdh7, Herc4, Malt1, Ormdl1, Glmn, Kcnh2, Klhl2, Eri2, Rb1, Slc17a6, Shc1, Mvb12a, Iah1,
Pdk1, P2ry2, Plk3, Mettl23, Ints6l, Ctse, Pgm3, Rsrp1, Ppid, Gsdmd, Ube2h, Wdcp, Bcl7a, Homer1, Wtip, Ankrd39, Galk1, Atg16l2, Ccdc82, Mogat2, Taf1d, Pdp2, Aldoc, Slc25a1, Mipol1,
Mylpf, Ttyh1, Cst8, Hmgb2, Ttc7b, Six5, Jak2, Cd93, Trp53i11, Rhbdd2, Sh3kbp1, Rasa1, Pja1, Mogs, Ccnt2, Ptpre, Zfp57, Adam9, Cldn20, Podxl, Adprh, Slc60a1, Parvb, Nmt2, Sh2b3,
Grik4, Aldh1a3, Srsf11, Fance, Dedd2, Poglut1, Cand2, Lgals3bp, Ypel1, Pdia6, Igfbp3, Msl1, Gramd4, Mgst2, Gcnt4, Ivns1abp, Nfasc, Nefl, Acsl6, Pdgfra, Elp6, Zranb1, Pcmtd2, Pik3r2, Dnajc22,
Pgls, Ccdc85c, Ddx39b, Gtf2a2, Pgap1, Cep57l1, Plcxd1, Wdr90, Eva1b, Wdhd1, Tug1, Abtb3, Fuz, Bcl2, Abcb8, Slc16a11, Ss18l1, Arap1, Aqp3, Fgf2, Far1, Gck, Mdk, Pde4a, Ankzf1,
Slc16a3, Stard10, Sacs, Tmem106c, Palb2, Kdm7a, Cpne7, Map2k6, Eml5, Syt7, Slamf1, Cd53, Msh5, Mak, Ttc6, Cdc42ep5, Rab7b, Tnfaip2, Tubgcp5, Casp3, Antxr2, Ptgr3, Hook2, Selp, Tef,
Tmem260, Gtf2a1, Impa2, Shkbp1, Tspan2, Rps3, Lsm14b, Gpr137b, Galnt11, Rab28, Tnnt2, Dus3l, Atr, Sppl2a, Rai14, Ogt, Gpbp1l1, Tmco6, Rps20, Dtx3, Wipf1, Dock4, Hemk2, Hnf4a, Cd34,
Chd5, Grb7, Cnksr3, Mphosph9, Odf2l, Il4ra, Rif1, Aqp2, Lcorl, Abcd4, Syne1, Ipmk, Ttc21b, Tet2, Mtmr10, Msx1, Eno2, Rps18, Smad5, Trim6, Errfi1, Mllt10, Scg2, Kcnq1, Def6,
Gja1, Slc14a1, Sox12, Parvg, P2rx4, Paip2, Arrb2, Sema7a, Acy1, Abhd12, Apeh, Nlrc5, Dhdh, Unc13a, Ccdc88b, Sfpq, Aig1, Isyna1, Lrwd1, Dyrk1b, Slc68a1, Mtf2, Tkfc, Cep290, Cdc42ep4,
ZNF395, Rasip1, Tmem39a, Hif1a, Slc22a17, Dennd11, Eepd1, Slc25a36, Cdk5rap3, Shmt1, Fubp1, Myef2, Spry2, Mamdc4, Prokr1, Dpep2, Npdc1, Crem, Nudt6, Ankrd28, Nadsyn1, Rnf43, Zfp639, Wipi2, Tubgcp4,
Zfp740, Tom1l2, Mpg, Pla2g12a, Bcat2, Vasp, Nup210l, Tmed3, Tmem158, Map3k2, Tspan9, Tmem179b, Phf1, Larp4, Pros1, Aqp11, Adarb1, Sgsm1, Cog3, Sh3gl3, Msrb2, Slc1a5, Map4k3, Has3, Per3,
Sap30, Gnb4, Prom1, Fndc3a, Rbp4, Msh2, Itih2, Plat, Ism1, Ptpn4, Ptpru, Dvl1, Ghrl, Pdlim2, Lactb2, Slc9a2, Fbxl4, Epm2aip1, Tbx6, Tbkbp1, Trpc5os, Man1c1, Slc33a1, Mettl25, Btbd3,
Morc3, Ccser2, Mycbp2, Socs6, Otud4, Sh2d3c, Gpsm3, Mapk11, Atxn3, Slc35b3, Atrx, Pfkl, Csgalnact2, Ssbp4, Bcl2l15, Slc18a2, Plxna4, Wipi1, Rundc3a, Chkb, Akap11, Nmnat2, Sbk1, Mafg, Cd320,
Tmem179, Pank3, Cnot7, Ddit4, C1galt1, Kif15, Klhl24, Pold4, Miip, Nexn, Tmem44, Col13a1, Fut4, Dbp, Ptgdr2, Pim3, Acan, Spns3, Dpysl2, Scyl1, Pip4p1, Prkcb, Echdc3, Qrfp, Zc3h6,
Krt27, Pisd, Tiam2, Alms1, Acat1, Fah, Grtp1, Zfand1, Slc66a2, Ccdc50, Ube3a, Adgra2, Mpzl1, Ero1b, Phc2, Mtcl1, Pan2, Gigyf1, Hsd3b7, Golga7, Stk39, Rab21, Prr5, Zfp143, Slc35g2,
Rassf6, Smad3, Glt8d1, Moxd1, Ppox, Rasgef1b, Pycr1, Ctsh, Tmem121, Mosmo, SLX1A, Lpin1, Prelid2, Garin5b, Wbp1, Atg101, Rcor2, Cebpg, Slc35d1, Olfml2b, Hexim1, Klf9, Fer1l5, Cdkn2aip, Cdk10,
Cyth4, Nol4l, Zfp523, Angptl2, Resp18, Eml2, Pnpla8, Clcn2, Gmcl1, Spred3, Snx25, Thrb, Fbxl20, Cars1, Fam114a1, Osbpl5, Sh2d5, Fam117a, Fam98c, Prodh, Scyl3, Gfpt1, Celf5, Ank1, Sbno1,
Gramd1a, Nr6a1, Rorb, Slc30a4, Ppm1n, Dennd6a, Saxo6, Metrn, Susd1, Isx, Mis18bp1, Btg1, Syngr1, Dok1, Hmga2, Fgf11, Prl, Nemp2, Synpr, Cdk2, Dnase2a, Atp2c2, Msantd2, Paox, Tgfbr1,
Ttc14, Zfand5, Mrc1, B3glct, Nudt15, Aspm, Hps1, Emp3, Prdm15, Cd300lb, Vash2, Rita1, Onecut3, Tspan11, B3gnt3, Slc26a2, Zfp653, Pip4k2a, Rtel1, Plcb3, Cth, Cbx7, Galnt1, Dusp5, Mmp10,
Tmem163, Tgfa, Inha, Sema6c, Mmp13, Slc9a5, Prtg, Ccdc3, Nrn1, Porcn, Rpl22l1, Hoxb3, Antxr1, ZNF292, Bzw2, Adora2a, Rap2c, Psrc1, Cyp19a1, Ubp1, Gtpbp10, Dgka, Cops3, Guca1a, Btc,
Cenpa, Tor1a, Limd2, Prpf4b, Eml1, Syne3, Cnot6, Tcf7, Abi3, Mccc1, Cbr4, Gfra2, R3hdml, Mbtd1, Ttc3, Srd5a1, Crebzf, Mri1, Fxyd5, Proser3, Apaf1, Gpr137, Crabp1, Tmem205, Ptp4a3,
Tigit, Lrrc56, Mtln, Fut8, Pald1, Dipk1b, Arl4a, Epop, Kif21a, Tmem86a, Sertad3, N4bp2, Lamb1, Has2, Ociad2, Klhl1, Klhl7, Sdcbp2, Cox6b2, Rcn2, Azin2, Fcho1, Chst1, Hmga1, Rnf44,
Rnft1, Nfxl1, Notch4, Trib3, Entrep2, Gls2, Actr8, Bnip3, Ak5, Wdr5, Cotl1, Dync2h1, Xbp1, B4galnt4, Add2, Rpia, Plek2, Scin, Tspan3, Tmem266, Sox13, Plekhg4, Il11, Mettl22, Rad9b,
Ctsl, Adpgk, Onecut2, Rufy4, Naa16, Nr2c2, Foxn2, Lrch2, Tmem263, Pafah1b3, Gcnt3, Irf8, Khk, Fbln1, Herpud1, Deptor, Nek8, Evi2a, Snrnp48, Epn2, St3gal6, Spag4, Maml2, Tlcd3b, Ptprn,
St8sia1, Fam117b, Creb1, Dpy19l1, Dna2, Zfp692, Smchd1, Adamts10, Acsl3, Aatk, Spef1, Nrgn, Dock8, Spp1, Usp3, Pgm2l1, Galnt7, Pdyn, Jag2, Ypel2, Sp4, Stk25, Ptpn5, Rhebl1, Mapk6,
Cfap69, Bri3, Itm2c, Col8a1, Rgmb, Adck5, Adgrg5, E2f6, Atp7b, Spout1, Htra2, Lsm8, Chic2, Pex5l, Tia1, Mmd, Msi2, Iws1, Rasa2, Rnf182, Sfxn3, Gdpd5, Dusp9, Kdm6a, Sema4b, Phf21b,
Smc5, Nptxr, Sft2d1, Kdm5a, Pnisr, Bicdl1, Tafazzin, Zfp647, Pla2g6, Glt1d1, Bora, Sfi1, Cdk7, Smarcad1, Il12rb1, Coq2, Ermp1, Trappc6a, Zfp341, Irak1, Nr2f1, Slc27a1, Cdk19, Prxl2c, Mapk8,
Pou6f1, Ctnnd2, Myo7b, Selenok, Gap43, Gins1, Spice1, Rabl6, Ramp3, Ap1g2, Mxi1, Knl1, Nrarp, Hsp90b1, Cck, Crhbp, Arap3, Tk1, Ca2, Slc30a7, Cracdl, Coil, Slc72a1, Tbc1d32, Nt5dc2,
Gramd1b, Ksr2, Angpt2, Pibf1, Lrig1, Ppa2, Cep97, Nup85, Fundc1, Slc16a1, Taf4b, Polr3d, Smo, Sgms2, Tspan8, Lig3, Nek6, Prokr2, Zfp28, Slc29a1, Hoxb9, Pus7, Ptgir, Bcl2l2, Dlg3,
Erlec1, Jrkl, Sestd1, Nxf1, Hspa12b, Ccnh, Mllt6, Top2b, Asgr2, Sycp1, Spa17, Dut, Prpf40b, Sirt4, Amer1, Zcchc24, Slc27a3, Mrpl52, Rxrb, Klk8, Septin10, Brd8, Fer1l6, Pkn3, Vldlr,
Etv5, Tnfsf9, Rab24, Piga, Ing4, Stc1, Sema6d, Lpar1, Psip1, Morc4, Trim24, Bcar3, Socs4, Cerk, Prap1, Miga1, Chic1, Vps16, L3hypdh, Igf2bp2, Mlxipl, Mgat3, Phlda2, Klhl26, Pts,
Ca5b, Ankrd24, ZNF688, Fam193b, F2r, Pfkm, Areg, Pigp, Bmp7, Lemd2, Lsm6, Tle2, Nt5e, Etv1, Fchsd2, B3galt6, Unc50, Septin6, Fam78b, Fmnl3, Tm4sf1, Ccni, Calu, Csad, Glrx,
Arrdc3, Cldn2, Ccdc157, Phf19, Dync2i2, Tmem243, Cnep1r1, Fam24a, Ccny, Vip, Cep72, Tns4, Rhno1, Slc4a7, Lysmd3, Dctd, Rnmt, Krt23, Fbf1, Ncapd3, Sav1, Yipf2, Il1a, Rexo5, Appl2,
Rab39a, Capn7, Mta1, Rap2b, Bbx, Ireb2, Pidd1, Amdhd2, Prrg1, Thop1, Enkd1, Insm1, Rpl13a, Pomgnt2, Tars3, Eif5, Piezo2, Ikbke, Prkg2, Acvr2b, Etv4, Rdm1, Cdh5, Skp2, Tmem60,
Tnfaip8l1, Cfap20, Dyrk3, Igsf8, Smlr1, Lgals4, Prrx1, Hid1, Htra3, Cnot10, Itga2, Dtwd1, Loxl3, Acss2, Padi3, Fbxo32, Trh, Ncapg, Dmtf1, Gabre, Mppe1, Csgalnact1, Slc39a10, Pwwp3a, Plet1,
Neil3, Adora1, Gabbr1, Rgl3, Gng2, Sfxn2, Prxl2b, Dhh, Noct, Zic3, Ubxn7, Llgl1, Csnk1g2, Ypel3, Siglec15, Sema6b, Birc2, Ino80c, Cmas, Kmt5c, Shf, Lrrk2, Kat8, Glp1r, Ier2,
G2e3, Epor, Msh6, Ptges, Clic1, Vcpkmt, Bmp2, Odc1, Fads1, Egfl8, Atp5mc2, Smim40, Rap1gap, Ptpn22, Itga4, ZNF597, Lrp11, Adprm, Pbx2, Arhgap6, Scnn1b, Ccng2, Mgat4a, Maf1, Ereg,
Entpd1, Rem2, B4galt7, Rnf170, Ranbp2, Pck2, Ccnd1, Dkk2, Dgkd, Bmp1, Kcnk5, Rgs20, Arrdc2, Amn1, Trmt2b, Cbfa2t2, Agbl3, Stom, Smpd3, Ripply1, Pi16, Clip2, Pdcd1, Hdhd5, Samd5,
Phc1, Tead2, Sirt6, Alcam, Smim36, Hsph1, Tmem59l, Fbxo31, Hspa4l, Oxr1, Dguok, Uqcc6, Slc12a2, Prss22, Fam3d, Nudt14, Dffb, E2f8, Or4k5, Gdpd3, Nbr1, Lix1l, Garin1a, Thoc2, Rps6ka4,
Cnpy4, R3hdm4, Exoc3l4, Ano8, Foxf1, Polr3gl, Trib2, Rcn1, Zfp385c, Strbp, Prkar2b, Cdhr2, Ccnb1ip1, Arl5a, Scn8a, Hgfac, ZNF7, Sgcb, Tnks2, Tmed7, Ptpn6, Adam19, Prss12, Il18rap, Atp11c,
Spire2, Rwdd2b, Prdx4, Plekho1, Polg2, Plekha5, Megf6, Xiap, Actr5, Kcnj2, Steap1, Nt5c3, Xpot, Slc16a13, Pcsk4, Trim65, Scn9a, Zdhhc20, Lyn, Aldh16a1, Spata13, Nme4, Elk4, Sell, Cemip,
Rev1, Sdf2l1, Sirt3, Stn1, Arhgap45, Irak4, Cenpv, Itga6, Spry4, Ccdc163, Mier2, Arhgap22, Dcaf8, Bltp3b, Slc38a6, Cep78, Msln, Arid5a, Ngef, Mboat2, Nudt16, Pds5b, Plpp2, Bfsp1, B3galnt2,
Mast3, Tor4a, Lepr, Mgat5, Snx14, St3gal4, Capg, Ccar2, Ube2q2, Caprin2, Dhrs7c, Cep95, Zbtb25, Eif2ak4, Ttc39b, Gcat, Npnt, Tbl1xr1, Creb3l2, Dhrs3, Slc25a27, Tpra1, Ogdhl, Mapk12, Runx3,
Kif21b, Stag2, Saysd1, Esr2, Ldlrap1, Fbxo11, Nr1d2, Cuedc1, Mmut, Hap1, Pls1, Pitpnc1, Sec31b, Neil1, Fzd4, Peak1, Pitpnm3, Eef2kmt, Papss1, Thpo, Upp1, Tnfsf11, Lbr, Fam110c, Mixl1,
Mims1, Bag4, Pigv, Acadm, Mall, Tert, Tkt, Padi4, Abtb1, Eml4, Echs1, Plekha6, Pdxp, Map3k5, Hhex, Rin1, Casd1, Txnip, Rnf128, Rnf217, Spsb1, Apcdd1, Cdr2l, Acsl4, Sema4c,
Slf1, Marchf8, Cacnb2, Slk, Jkamp, Ctsc, Iqce, Gchfr, Phf6, Ggta1, Padi1, Gmpr, Dnase1l1, Aqp5, Arhgap18, Rap1gap2, Asap2, Taf1a, Mcts1, Ssr4, Ppfibp1, Gjd3, Rpl15, Odad1, Paxbp1,
Cdh17, Rab31, Tmem200a, Prxl2a, Xpo1, Slc52a2, Pgghg, Oma1, Fam162a, Man1a, Dram2, Amigo1, Esrra, Pcbp1, Kdm3a, Primpol, Hbp1, Ephx2, Adss1, Crisp1, Mrpl41, Pik3ca, Cntrl, Tra2a, Tmeff1,
Cnnm2, Mettl25b, Phf10, Haghl, Rnf144b, Itm2b, Vill, Kyat3, Ninl, Cant1, Trpt1, Cdk9, Smpd2, Ldha, Trpv4, Cpe, Zfp618, Snap25, Galnt12, Slc26a9, Nxn, Slc8b1, Cyb561a3, Rasa3, Slc20a2,
Khnyn, Hpdl, Golga1, Ube2ql1, Hmgcll1, Dlg4, Camta1, Procr, Pde5a, Chml, Slc15a2, Senp7, Nsmf, Gcnt1, Cep295, Irf2bp2, Dock9, Efna1, Kcne3, Nrde2, Serinc5, Rhobtb2, Insig1, Thbd, Rps6ka6,
Exoc6, Casp9, Rfx3, Khdrbs3, Tm7sf2, Kcnn4, Ogg1, Emp1, Shfl, Ikbip, U2surp, Bambi, Tecpr1, Nr4a1, Ip6k2, Hemgn, Stx5a, Vegfa, Ccdc66, Rbpj, Fmnl2, Usp28, Mms22l, Card6, Pdcd4,
Nadk2, Ctnnb1, Pear1, Mex3a, Ak4, Ubald2, Dnaaf3, Syt17, Ddx28, Sipa1l2, Ttc32, Slc25a28, Sfxn5, Ccdc18, Sag, Lect2, Eya2, Igfbp4, Krt13, Hilpda, Thap3, Prdm8, Ccdc61, Ppp3cc, Naglu,
Ube2t, Svip, Fam199x, Vars2, Dll4, Nphp3, Nopchap1, Vmp1, Pigx, Bbs12, Dusp4, Prdx5, Bsn, Xylt2, Rbck1, Ca8, Polm, Rhbdd3, Cdc26, Poli, Camk2d, Selenoo, Pdp1, Sele, Zc3h7a,
Cx3cl1, Gtpbp2, Dync2i1, Soat1, Tprkb, Sema3a, Hoxb8, Fkbp11, Abcg1, Ankra2, Sp1, Ero1a, P3h3, Pla2g7, Prrc1, Golm2, Itih5, Pank2, Gipc1, Cdk20, Krtcap3, Zbtb49, Rtl5, Rpgr, Styk1,
Mplkip, Cdyl2, Acsbg1, Mxd1, Sugp2, Clcc1, Ctnnal1, Tial1, Pcgf6, Slco4a1, Gatd1, Slc25a37

Set: GSE164757,GSE164759 1 V 3 TRAMETINIB MOUSE
Study: GSE164757, GSE164759
